Gene set: BRD-K36740062_GSK-1070916_A375_24_h_1.11_um
Species: Homo sapiens
Database: Harmonizome dataset LINCS L1000 CMAP Signatures of Differentially Expressed Genes for Small Molecules
Set type: small molecule perturbation
Association: gene-small molecule associations by differential expression of gene following small molecule perturbation
Measurement: gene expression by L1000 assay

Increased expression (36):
LGALS1, H2AC6, NACC2, TIGAR, FDXR, POLG2, CCND2, ATF3, EGR1, H2BC5, H2BC12L, TOB1, PGGHG, TRIM22, CDKN1A, SESN1, GAS6, ENC1, NOL3, DDB2, H2BC12, GREM1, BASP1, NQO1, 1060P11.3,
GDF15, WDTC1, H2BC6, SQSTM1, RPS27L, NEAT1, ZMAT3, KLK11, CES2, ODC1, BTG2

Decreased expression (34):
KRT23 SLC6A14 LTF GLUL PRKACB BRCA1 TMEM45A CDC25A NES TNFRSF11B C3 TSPAN13 TM4SF1 ALDH1A2 TNFAIP6 TPM1 SORBS3 GUCY1A1 JADE2 TNFRSF21 SERPINA3 SERPING1 LYZ HPGD BACE2
HLA-DPA1 LMO2 HLA-DRA SELENOP HLA-DRB1 PRDX2 EPHA3 DEPP1 CXCL14
